Organism: Homo sapiens
Source: CM4AI KOLF21J CRISPRi Gene Perturbation Atlas, Harmonizome

Up-regulated genes (242):
ABHD16B ACTA1 ADAMTS7 ADAMTSL5 ADRA1B AGT ALDH3A1 AMER3 AMT ANKRD34A APLN APOB ARHGAP36 ASCL5 ASIC4 B3GNT3 B4GALNT1 BCAS1 BCL2L13 C10orf95 C1orf146 C2CD4B CACYBP CALR3 CAMK2A
CAMK2B CCDC134 CCDC154 CCDC177 CCDC198 CCDC71 CCN5 CDC26 CDCA5 CELA3B CENPX CFAP100 CFHR4 CH25H CHRNA1 CLDN3 CLDN9 CLEC4G CLEC6A CNNM3 CNTNAP4 CRX CRYGN CYP1A1 DCN
DKK1 DLX4 DLX5 DPPA3 DUSP8 EMILIN1 EML2 ERVW-1 ESAM F10 FAIM2 FAM163A FAM90A26 FCER1G FFAR4 FGL2 FIMP1 FNDC8 FOSL2 FOXL2 FYN GIT1 GLP2R GLRA3 GLYAT
GNAT2 GOLGA6L10 GOLGA8M GPR12 GPR132 GSTM3 GSTT2B GYPB H2AC16 H2BW1 HCST HGD HIC1 HRH4 HS3ST4 HTATSF1 HTR1B HTR6 IHO1 IL9R INHBC JDP2 KCNA2 KCNJ8 KCNK13
KCTD13 KCTD9 KIF4B KISS1 KMO LBHD1 LDHC LGSN LMNTD1 LMOD3 LOC112694756 LOC124903233 LOXL4 LRRC75A LUZP1 LY6G6C MEIG1 MLIP MMP12 MOBP MSX1 MTTP MUC22 MYEOV MYH7B
MYL4 NDRG4 NGB NIP7 NKAPL NKPD1 NR2F2 NT5C1B NTSR1 OLIG3 OR13A1 OR56A4 PCDH12 PCDHB10 PDIA2 PEX14 PGC PLA2G2D PLAAT4 PLXNB3 PNMA5 POM121 POU3F2 PRKAR1B PRLHR
PRSS33 PSMA8 PTGFR PTPRS RASA4 RASL10A RASSF6 RB1 RDH16 RGPD5 RGS8 RGSL1 RNF112 RNF17 RSPH6A SCGB1A1 SEPHS2 SERPINE1 SIM1 SLBP SLC11A1 SLC12A3 SLC17A6 SLC22A9 SLC23A3
SLC26A9 SLC39A4 SLC46A2 SLC49A3 SLC6A15 SLPI SMIM22 SNX10 SOWAHA SOWAHB SPATC1L SPINT3 SPMIP9 SPRR2F SPX SRL STYXL1 SUSD3 SVEP1 TAF3 TBX20 TBXT TCEA3 TDRD10 TEX26
TGM1 THSD8 TLR4 TMEM127 TMEM151A TMEM169 TMEM87B TMIGD1 TMPPE TMPRSS11D TNFAIP2 TPBGL TPSB2 TRPM2 TSGA10IP TSPAN1 TTC22 TTLL8 TXLNB U2AF2 UBE2W UCP3 VAV3 VENTX WFDC9
WNT16 WNT5A YME1L1 YY2 ZBTB25 ZC3H11D ZDHHC22 ZFP62 ZNF132 ZNF257 ZNF346 ZNF572 ZNF575 ZNF610 ZNF664 ZNF703 ZNF705A

Silenced gene: DNAJA1
